# CPC006 HEPG2 6H-rapamycin-11.1

Organism: Homo sapiens
Source: Enrichr library LINCS L1000 Chem Pert
Set type: genes differentially expressed after treatment with a drug or compound
Resource: https://clue.io/

Up-regulated or higher (44):
ABCC3, ADRA1A, AMZ2, ANK1, BNC2, BTBD7, C2orf68, C5, CCT8L2, CCZ1, CD320, CD81, CHD3, CLBA1, CLN3, DECR2, DEFB1, DHRS12, DHRS2, DSG2, DSP, DUSP7, ELK4, ELOVL5, ESR1,
FKBP1A, FUT9, GMFB, HEBP1, IGHM, IL16, INVS, ITSN1, KDM4C, KRT84, LHX1, LOXL1, MISP, PTK2B, RELB, RNF34, SYNGR3, TAPBPL, WWOX

Down-regulated or lower (27):
BSPRY, OTUB1, CACNA1I, DUSP4, PPID, ADH5, AVEN, DNASE2, SRCAP, ANXA7, BBIP1, AKAP17A, RAI14, URI1, BEX4, CRB1, CXCR3, GOLGB1, LILRB3, STX4, ASS1, AAGAB, CAPRIN2, CDT1, LOX,
HNRNPA3, BAHCC1
